Organism: Rattus norvegicus
Source: Enrichr library DrugMatrix
Set type: genes differentially expressed in rat or human cells and tissues after a compound
Resource: https://ntp.niehs.nih.gov/drugmatrix/

Up-regulated or higher (300):
Srd5a2, Col4a1, Rps15, Msmo1, Timm23, Bsg, Lsr, Plg, C3, Nek6, Npc2, Scarb1, Tmed9, Slc25a3, Dynll1, Emc3, Txnip, Nrbp2, Agt, Pnpla2, Pdia4, Timm17a, Rps3a, Erp29, Smim14,
Pla1a, Gadd45a, Sec23b, Rps20, Adora3, Itih4, Rab5if, Junb, Rpl10a, Rraga, Minpp1, Popdc2, Lamp2, Cpn1, Phb2, Gda, C1qbp, Sars1, Dohh, Cyb5b, Copa, Ssr2, Sdf4, Creld2, Thada,
Rab11b, Cltc, Apcs, Mfsd2a, F10, Rps11, Mgat2, Tmem97, Rpl29, Decr1, Serpina10, Stap2, Canx, Hmox1, A2m, Pgam1, Asic4, C9, Pck1, Serping1, Pcsk6, Apoa1, Tat, Vtn, Clu,
Slc4a4, Hsd17b6, C1s, Eif4a1, Tpt1, Pemt, Rapgef4, Pttg1ip, Fth1, Proc, Dcn, Tfg, Zeb1, Arf4, Jagn1, Slc44a4, Col18a1, C5l1, Atp5mc2, Tmem256, Hspa13, Rps6, Rnf139, Nqo1, Ppcs,
Nherf1, Akr1a1, Cisd1, Degs1, Nr0b2, Slc27a2, Gys2, C13h1orf115, Pabir1, Rpl12, Asgr1, Cyp7a1, Akr1d1, Plbd2, Kdelr2, Mrps12, Reep6, Guk1, Wbp1l, Hmgcs1, Glod5, Plrg1, Ghdc, Spcs3, Ctsl,
Fkbp11, Manf, Fndc3b, Srm, Vmp1, Amigo3, C1qc, Timm8a1, Fetub, Ninj1, C1qb, Fkbp5, Slc38a3, Dnajb9, Vps51, Eef1b2, Hmga2, Pcyt1a, Hspa5, Net1, Cycs, Ssr3, P4hb, Tgm2, Isyna1,
Serpina3n, Lcat, Stat3, Mrpl43, Herpud1, Jak3, Serpina7, Chpt1, Rpl23, Dusp2, Sec11c, Nupr1, Gsap, Cp, Cdh1, Mrpl17, Hadhb, Ufsp2, Rnf10, Uso1, Rcl1, Cpt1a, Tspan12, Sdf2l1, Tmem38b,
Derl1, Cfi, Rpsa, Exosc4, Tacr1, Fam111a, Ctss, C2, Hmgcr, G3bp2, C4bpb, Tsc22d1, Sorbs1, Acox2, Nlgn2, Gne, Plekhb1, Mgat3, Serpina11, Akap4, Tram1, Copz1, Acta2, Lurap1l, Tnfrsf9,
Mrps5, Ube2g2, Tm4sf4, Polg2, Plac8, Ube2b, Serpind1, Tmem248, Lcn2, Cd63, Ctsh, Psma1, Itih3, RGD1561181, Cisd3, Zfp36, Jam2, Cxcl1, Kti12, Ccdc47, Cpb2, Mbd3, Retreg1, Arg1, Tmem176a,
Os9, Sar1b, Rps10, Myadm, Rps5, Orm1, Klf9, Txndc12, Plxnb1, Babam2, Hpn, Rpl39, Tmed10, Rack1, Prelid1, Irak1, C4bpa, Mat1a, Fabp7, Psma6, Icam1, Uggt1, F5, Slc25a20, Cldn3,
Tmed7, Havcr1, Hnrnpk, Sec22b, Cd302, Ssr1, Dhrs1, Slpi, Tfrc, Slc22a7, Emc6, Lbp, Selenof, Slc38a2, Ece1, Gabarap, Tprg1l, Rps8, Dnajc3, Fgb, Rad23b, Stard10, Mogs, Plpp5, Nme2,
Rps17, Sult1a1, LOC679725, Smpd1, Marveld1, Galnt2, Glmp, Sod2, Nudt4, Fmo5, Snrpel1, Pcolce, Serpina3m, S100a9, Ebp, Serp1, Enc1, Rhoa, Tmed2, Cxxc5, Mdh2, Pdia3, Prkar2a, Btg2, Sec11a

Down-regulated or lower (300):
Aadac Abat Abcb6 Abcc2 Abcc6 Abhd14b Acaa2 Acadl Acadm Acat1 Acly Acsl1 Acsl4 Acss2 Acy1 Adh1c Adhfe1 Adi1 Adipor2 Adtrp Ahcy Aifm1 Akr1c14 Akr7a3 Alad
Alb Aldh3a2 Amfr Ang Aox1 Apoa2 Apoa5 Apoc1 Apoe Arap1 Arhgef19 Atp5f1a Atp5f1c Atp5mc3 Atp5po Avpr1a Azgp1 Baat Bcap31 Bckdhb Bkgd Btf3 Ca3 Cavin3 Ccl6
Cd14 Cd74 Cdo1 Cela1 Ces1c Ces1e Clpx Cmbl Cmtr1 Comt Cops9 Cox7b Cpq Creg1 Crem Crym Csad Csrp1 Cth Ctsc Cxcl12 Cyb5a Cyp1a2 Cyp2a2 Cyp2c11
Cyp2c6 Cyp2e1 Cyp2f4 Cyp3a18 Cyp3a23-3a1 Cyp4f6 Dab2ip Dcxr Ddc Depp1 Dgat2 Dhtkd1 Diaph1 Dio1 Dlc1 Dmgdh Dnase1l3 Dpp4 Dpys Echdc2 Egfr Ehhadh Ei24 Eif5 Enpep
Enpp3 Ephx1 Ephx2 Esd Ethe1 Fabp1 Fads1 Fads2 Fahd2a Fasn Fbp1 Fbxo9 Fmo1 Ftcd G0s2 G6pc1 Gamt Gars1 Gbe1 Gcgr Gckr Gclc Gclm Gjb1 Gls2
Glyatl2 Gnmt Grhpr Gsta2 Gstm1 Gsta3 Gstt3 Haao Hacl1 Hadh Hal Hao2 Helz2 Hibadh Hprt1 Hrg Hsd17b10 Hsd17b2 HSD3B Hspe1 Ibsp Igfbp3 Inmt Inpp5d Insig2 Isca2
Ivd Kank1 Khk Pnp Kmo Kynu Lamtor4 Ldha Ldhal1 Ldhd Lipc LOC100125365 LOC100910973 LOC120101643 LOC685548 Lypla1 Macrod1 Maob Map2k5 Mbl1 Mcee Me1 Mgat4b Mgmt Mgst1
Mif Mpc1 Msl2 Mtarc1 Mtarc2 Ndfip1 Ndufa10l1 Ndufa5 Ndufb10 Ndufb5 Ndufb8 Ndufs7 Nfe2l2 Nfib Nit2 Nme3 Notch2 Nr1h4 Nrep Nt5e Oas1k Osgin1 Otc Pah Papss2
Park7 Pbld1 Pcca Pccb Pecr Pex5 Pgk1 Pgrmc1 Pigr Pklr Pmvk Pon1 Pon2 Ppa1 Ppdpf Ppp1r3c Prdx1 Prdx4 Prodh1 Prodh2 Prph Psma4 Psmb3 Psmb7 Psme1
Psme2 Ptgr1 Pxmp2 Pyroxd2 Rab11a Rarres2 Rbbp7 Rcbtb2 Retsat RGD1309362 RGD1564906 Rida Rnase4 Rnaset2 Rnf19a Rnls Samm50 Sccpdh Scp2 Sdhb Sdhd Selenbp1 Selenop Serpina3c Shmt2
Sigmar1 Slc10a1 Slc19a2 Slc22a1 Slc22a18 Slc25a30 Slc37a4 Slc39a8 Slco2b1 Snrnp25 Sod1 Sparc Spp2 Sptbn1 Srd5a1 St3gal6 Stac3 Stmn1 Stmp1 SULT1C1 Sult1e1 Sult2a1 Tbca Tbce Tent2
Tmem150a Tmem205 Tmem223 Tmpo Trap1 Tsku Tst Ttn Tubb4b Txn1 Txndc15 Ube2l6 Ugdh Ugp2 Ugt2b15 Upb1 Uqcrc2 Use1 Vegfa Wfdc2 Xpo7 Xylb Zfp36l1 Znrf1

Gene set: Roflumilast-17 mg/kg in CMC-Rat-Liver-3d
